Perturbed factor: SALL4 (DataSet_01_277)
Species: Homo sapiens
Database: KnockTF
Method: differential expression after knockdown or knockout of a transcription factor or cofactor; direction is not given

Most changed genes, in the source's order (500):
CCL5, IFIT1, TXNIP, IFIT2, IFIT3, RIGI, IFIH1, CXCL10, IFI44, TXN, RBP7, MPDU1, SLC16A6, G6PC3, NENF, LYRM1, AGA, ISG15, GAL, DSC2, ARPC3, SH3KBP1, POP4, SKA3, CAV2,
SH3D19, TAF9B, HAUS1, IQGAP1, PODXL, HS6ST2, ATP2B4, FKBP10, CYB5R2, IFITM3, MRPS15, SALL4, LZIC, FLOT1, MYOF, OAS3, RPL31, RAP1GDS1, DCTN4, GRAMD2B, DIXDC1, RECK, OGFRL1, FBXO45, SDCBP,
UTP15, MACC1, LEMD3, MAMDC2, RRN3P1, LHFPL6, SFRP4, L1TD1, GTF2B, SLC44A1, POGLUT3, WASF2, FAM149B1, GABRA3, UBE2L6, ZNF480, FGF2, RMND5A, HADHA, RRAS, CD164, MINPP1, FZD4, PRTG, RRN3,
TMEM117, PRSS23, PRPF38A, SPAG7, NIBAN1, INTS2, SNORD4B, CRLS1, FARSB, ULBP1, HMGB1, BCKDHA, PRDM4, BRIP1, CFL1, GSTA4, HNRNPA3, SINHCAF, SLC66A3, MYO1C, OXCT1, SNORD41, ZNFX1, FUS, PSMC3,
MRPL24, NUF2, GPX7, ARFGAP3, DDX20, FAF2, SNORD75, SNX9, H2AC6, ZUP1, TAF12, ANKRD27, RIC8B, ZNF850, AFF1, FILIP1L, ENPP1, ADPGK, SEL1L, SLC49A4, SCAMP1, CNDP2, ST6GAL1, FOXN3, PARP9,
RBP1, CDK2, NEMP2, TMEM181, ARF4, CKAP5, CAST, OSBPL10, NOB1, SEPTIN6, MED12L, DHRS1, BAMBI, C7orf57, UPK1A, PHKB, MYL12A, PABPC4, TMCO1, DENND10, NAA25, GNG10, CDH7, SNORD117, ZNF404,
STAT1, SNX12, ZNF492, PIR, HIBADH, NOMO2, CYBRD1, LIN7C, AGFG1, ADSL, CHEK2, PGAP2, CYP26A1, GEMIN6, MND1, ANKRD36B, EXOC5, RBMS1, POGLUT1, POLR1B, ELF4, GLMP, DIPK1A, HERC3, H3-3B,
METTL9, FOXM1, ZNF615, COBLL1, H4C5, SESN1, FNIP2, LIFR, ETFB, SCRN3, NOL11, COQ10B, VAMP2, LRPPRC, CALCR, PLAAT4, IGF2BP2, CTDSP2, LAMC1, COLEC12, JAM3, ARHGEF3, ZNF681, ATAD5, NME7,
ZNF286A, SEPTIN10, MORC3, RPL23AP32, MMP2, TSTD1, MTFR1, SEC14L1, SNORD24, RCN1, H2AC8, TIGD1, TMEM94, RABL3, PDP1, TNS3, PITPNA, PAG1, ALDOC, SENP7, CLTA, TMEM218, TMEM120B, RLF, DKK2,
RIF1, ZMYND11, RNGTT, ETV3, ZFP62, COTL1, PEAK1, PLIN2, TOGARAM1, NR4A2, ANPEP, SMAP2, PARP14, HK2, FAM234B, ABHD4, SNORD38B, UCHL5, SHISA5, BLOC1S1, RPS27L, ZFYVE9, RPRD1A, IFI27L1, RPL29,
BCL6, ABHD5, PDSS1, MYL9, SNORD26, STRADB, IRAK1BP1, CFDP1, BRWD1, PTBP2, EFL1, ATF7, GRB2, CADM2, PFDN1, PDE3A, HMOX1, MAP3K20, NSUN6, CDC20, CCDC28A, RAMAC, NR1D1, RPS23, TSN,
OTUD1, KATNA1, PRR16, ATP9A, NAA20, FAM9C, ADAT2, SNORD78, ZFAND3, CORO1C, CIZ1, SSBP2, EXOSC10, PRKAR2A, ARK2C, MSL1, SCRN1, SLC40A1, KIAA0753, GLIPR1, ZDHHC18, IPO7, ZNF30, KIF18A, RBM12B,
OTUD3, JAZF1, PRELID2, ZNF675, C1orf174, TRIP11, TRPM7, TTC33, IGBP1, HPS3, PBX2, SSX2IP, BLMH, PIBF1, CDKL5, GEN1, KIAA1586, SNORD64, AHSA1, ANGPT2, PRKACA, MMP1, B3GNT2, FERMT2, SCCPDH,
TBK1, TMEM38B, SLC2A13, TCEA3, ABRAXAS1, LRPAP1, SLC38A3, TXLNG, RAB1A, H2BC5, CCT2, H2AC11, IFI6, VPS33A, ROBO1, ZNF623, IFT88, AFG2B, OCRL, STAU2, REPS1, VAT1, ZNF511, POLR3K, NR6A1,
UBE2D3, USP4, EIF4EBP1, USP16, ZNF525, NDST1, BAZ2A, USPL1, C3, CTDSPL2, FABP5, SLC25A33, MON2, TIAM1, LRRN3, ANXA2, RPL39L, LDLR, ELOVL4, ZNF461, PTK2, LRRC1, TMEM106B, EXOC6B, MSRB2,
ZDHHC7, LRRTM4, DTX3L, TBL1X, TRIM39-RPP21, CENPV, ZDHHC16, PLSCR1, NCAPG2, KDM4C, WDR74, HMGN2, KAT2B, MTMR2, GRB10, SPATA6, POLR3G, KIF21A, LYPLAL1, DDOST, CCDC92, RPL13AP20, C5orf24, RPL22, ADGRG6,
CFAP36, PIK3C2A, LIPH, ITGA5, PLS1, CSRNP2, USP44, MMP10, AGPAT5, PITPNB, FAU, SNORD42B, GCC2, PPP4R1, RDH10, ZNF483, RIT1, LARP1, PI15, POC1B, PRPS1, RGP1, SLC7A1, ZNF204P, H1-0,
PLS3, PRTFDC1, RNF168, ZNF320, MATN2, TRAM2, WDR89, RABEP1, ITGA6, THNSL1, OBI1, HSPH1, CYRIB, TYRP1, LUZP2, MAPK8, NOL9, HECTD1, PDIA3, ASAP2, GAB2, COX10, ZNF841, RBBP4, NR1D2,
IPO8, BRI3BP, SLC7A6, PCGF5, WDR35, RAB11FIP4, ANP32B, TM9SF4, RPL23A, CMTM6, RHOG, DNASE2, FASTKD1, PAK1IP1, TMBIM1, SLC38A4, TOPORS, IDH3B, CLSPN, PEX3, PPT1, TLCD3A, TTC28, TEX2, PTPN4,
PPM1G, CDKN1B, STX4, RAB5B, P4HB, LRRC8B, ACVR1, ARL6IP5, RSRC1, CLTC, EEIG2, AMD1, ATP6V1B2, YLPM1, FAM135A, DUSP22, SEC11A, UBE2J1, ZBED8L, GDAP1, KRR1, ZNF280A, RALGAPA1, IPO4, HIP1
